Gene set: sirolimus-4466
Species: Homo sapiens
Database: Harmonizome dataset CMAP Signatures of Differentially Expressed Genes for Small Molecules
Set type: small molecule perturbation
Association: gene-small molecule associations by differential expression of gene following small molecule perturbation
Measurement: gene expression by microarray

Increased expression (99):
- HUWE1 (HECT, UBA and WWE domain containing E3 ubiquitin protein ligase 1)
- ZBTB20 (zinc finger and BTB domain containing 20)
- ZNF518A (zinc finger protein 518A)
- RNASE4 (ribonuclease A family member 4)
- LGALS8 (galectin 8)
- SPSB3 (splA/ryanodine receptor domain and SOCS box containing 3)
- MTMR8 (myotubularin related protein 8)
- SZT2 (SZT2 subunit of KICSTOR complex)
- RND1 (Rho family GTPase 1)
- KIR2DL1 (killer cell immunoglobulin like receptor, two Ig domains and long cytoplasmic tail 1)
- OR2S2 (olfactory receptor family 2 subfamily S member 2)
- KSR1 (kinase suppressor of ras 1)
- MAGEA5P (MAGE family member A5, pseudogene)
- SEMA7A (semaphorin 7A (JohnMiltonHagen blood group))
- ACKR5 (atypical chemokine receptor 5)
- PDE3B (phosphodiesterase 3B)
- CLCN7 (Cl-/H+ antiporter 7)
- TCP11L1 (t-complex 11 like 1)
- FN1 (fibronectin 1)
- APAF1 (apoptotic peptidase activating factor 1)
- HBP1 (HMG-box transcription factor 1)
- DENND3 (DENN domain containing 3)
- ULK1 (unc-51 like autophagy activating kinase 1)
- CTSZ (cathepsin Z)
- PSMD5 (proteasome 26S subunit, non-ATPase 5)
- CDKN2B (cyclin dependent kinase inhibitor 2B)
- ITGA2 (integrin subunit alpha 2)
- TENM1 (teneurin transmembrane protein 1)
- MMP7 (matrix metallopeptidase 7)
- FBXW10B (F-box and WD repeat domain containing 10B)
- AMIGO2 (adhesion molecule with Ig like domain 2)
- BAZ2A (bromodomain adjacent to zinc finger domain 2A)
- ARNT (aryl hydrocarbon receptor nuclear translocator)
- NPHS2 (NPHS2 stomatin family member, podocin)
- ABCC9 (ATP binding cassette subfamily C member 9)
- WSB1 (WD repeat and SOCS box containing 1)
- WDR48 (WD repeat domain 48)
- TNFSF15 (TNF superfamily member 15)
- PELI2 (pellino E3 ubiquitin protein ligase family member 2)
- CHRNA2 (cholinergic receptor nicotinic alpha 2 subunit)
- SH3GL3 (SH3 domain containing GRB2 like 3, endophilin A3)
- IL22RA1 (interleukin 22 receptor subunit alpha 1)
- TOM1L2 (target of myb1 like 2 membrane trafficking protein)
- TFPI (tissue factor pathway inhibitor)
- STON1 (stonin 1)
- THRA (thyroid hormone receptor alpha)
- ALOX5AP (arachidonate 5-lipoxygenase activating protein)
- SNN (stannin)
- KLHL24 (kelch like family member 24)
- RUNX1 (RUNX family transcription factor 1)
- CCPG1 (cell cycle progression 1)
- RPL7 (ribosomal protein L7)
- LRP1 (LDL receptor related protein 1)
- TBL1Y (transducin beta like 1 Y-linked)
- ALOXE3 (arachidonate epidermal lipoxygenase 3)
- GGT1 (gamma-glutamyltransferase 1)
- CYP17A1 (cytochrome P450 family 17 subfamily A member 1)
- PDE5A (phosphodiesterase 5A)
- TP53I11 (tumor protein p53 inducible protein 11)
- CDK20 (cyclin dependent kinase 20)
- SDC3 (syndecan 3)
- ITGB4 (integrin subunit beta 4)
- LTBP4 (latent transforming growth factor beta binding protein 4)
- TFR2 (transferrin receptor 2)
- TRIM29 (tripartite motif containing 29)
- VPS9D1 (VPS9 domain containing 1)
- RNF208 (ring finger protein 208)
- GNA15 (G protein subunit alpha 15)
- FLT1 (fms related receptor tyrosine kinase 1)
- TEF (TEF transcription factor, PAR bZIP family member)
- ABCA7 (ATP binding cassette subfamily A member 7)
- ID3 (inhibitor of DNA binding 3)
- PLEKHG3 (pleckstrin homology and RhoGEF domain containing G3)
- NNMT (nicotinamide N-methyltransferase)
- CAMSAP1 (calmodulin regulated spectrin associated protein 1)
- PPP1R15A (protein phosphatase 1 regulatory subunit 15A)
- VWA5A (von Willebrand factor A domain containing 5A)
- RALGPS2 (Ral GEF with PH domain and SH3 binding motif 2)
- ZNF154 (zinc finger protein 154)
- CEMIP (cell migration inducing hyaluronidase 1)
- PDE4DIP (phosphodiesterase 4D interacting protein)
- GNAQ (G protein subunit alpha q)
- ERC2-IT1 (ERC2 intronic transcript 1)
- ARL14 (ARF like GTPase 14)
- MEGF6 (multiple EGF like domains 6)
- HSF2BP (heat shock transcription factor 2 binding protein)
- KLF13 (KLF transcription factor 13)
- MORN1 (MORN repeat containing 1)
- NFIB (nuclear factor I B)
- PRDM9 (PR/SET domain 9)
- CACFD1 (calcium channel flower domain containing 1)
- IL33 (interleukin 33)
- DNAJC16 (DnaJ heat shock protein family (Hsp40) member C16)
- CIC (capicua transcriptional repressor)
- TMPRSS3 (transmembrane serine protease 3)
- PIM1 (Pim-1 proto-oncogene, serine/threonine kinase)
- MST1L (macrophage stimulating 1 like (pseudogene))
- ZNF771 (zinc finger protein 771)
- CCNG2 (cyclin G2)

Decreased expression (97):
- HSPA1L (heat shock protein family A (Hsp70) member 1 like)
- H2BC15 (H2B clustered histone 15)
- IDI2-AS1 (IDI2 antisense RNA 1)
- ZNF639 (zinc finger protein 639)
- STAC (SH3 and cysteine rich domain)
- RPGRIP1L (RPGRIP1 like)
- BMPR1B (bone morphogenetic protein receptor type 1B)
- ZBTB33 (zinc finger and BTB domain containing 33)
- FSTL3 (follistatin like 3)
- PITX2 (paired like homeodomain 2)
- CWF19L1 (CWF19 like cell cycle control factor 1)
- FGFBP1 (fibroblast growth factor binding protein 1)
- TRMU (tRNA mitochondrial 2-thiouridylase)
- PRR14L (proline rich 14 like)
- LHPP (phospholysine phosphohistidine inorganic pyrophosphate phosphatase)
- KLRG1 (killer cell lectin like receptor G1)
- THRAP3 (thyroid hormone receptor associated protein 3)
- GNL3LP1 (G protein nucleolar 3 like pseudogene 1)
- DEPDC5 (DEP domain containing 5, GATOR1 subcomplex subunit)
- SLC35F6 (solute carrier family 35 member F6)
- SLC1A3 (solute carrier family 1 member 3)
- SAYSD1 (SAYSVFN motif domain containing 1)
- TIAM2 (TIAM Rac1 associated GEF 2)
- PFKFB4 (6-phosphofructo-2-kinase/fructose-2,6-biphosphatase 4)
- MAP3K20 (mitogen-activated protein kinase kinase kinase 20)
- HOXB2 (homeobox B2)
- IL1RAPL2 (interleukin 1 receptor accessory protein like 2)
- NRTN (neurturin)
- FRS2 (fibroblast growth factor receptor substrate 2)
- ZNF675 (zinc finger protein 675)
- CDKN1A (cyclin dependent kinase inhibitor 1A)
- DDN (dendrin)
- GRTP1 (growth hormone regulated TBC protein 1)
- PTX3 (pentraxin 3)
- GFOD1 (Gfo/Idh/MocA-like oxidoreductase domain containing 1)
- FKBP5 (FKBP prolyl isomerase 5)
- ZNF711 (ZFX family zinc finger ZNF711)
- MFHAS1 (multifunctional ROCO family signaling regulator 1)
- TIPIN (TIMELESS interacting protein)
- CCDC121 (coiled-coil domain containing 121)
- PACC1 (proton activated chloride channel 1)
- VASH1 (vasohibin 1)
- ZNF41 (zinc finger protein 41)
- BDH1 (3-hydroxybutyrate dehydrogenase 1)
- H1-3 (H1.3 linker histone, cluster member)
- ATAD5 (ATPase family AAA domain containing 5)
- LINS1 (lines homolog 1)
- PRKG2 (protein kinase cGMP-dependent 2)
- PAX9 (paired box 9)
- H3C1 (H3 clustered histone 1)
- BBC3 (BCL2 binding component 3)
- ARMCX2 (armadillo repeat containing X-linked 2)
- BRIX1 (biogenesis of ribosomes BRX1)
- METTL16 (methyltransferase 16, RNA N6-adenosine)
- NFIX (nuclear factor I X)
- TRIM9 (tripartite motif containing 9)
- FBXL7 (F-box and leucine rich repeat protein 7)
- KLHL28 (kelch like family member 28)
- YARS1 (tyrosyl-tRNA synthetase 1)
- NFKBIB (NFKB inhibitor beta)
- PGP (phosphoglycolate phosphatase)
- LIN7B (lin-7 cell polarity scaffold B)
- RNF122 (ring finger protein 122)
- H2AC18 (H2A clustered histone 18)
- ABHD18 (abhydrolase domain containing 18)
- RUNDC3B (RUN domain containing 3B)
- GTF2A1 (general transcription factor IIA subunit 1)
- AURKC (aurora kinase C)
- IL12RB1 (interleukin 12 receptor subunit beta 1)
- MGAT5 (alpha-1,6-mannosylglycoprotein 6-beta-N-acetylglucosaminyltransferase)
- ECM2 (extracellular matrix protein 2)
- CHST8 (carbohydrate sulfotransferase 8)
- PPP1R14D (protein phosphatase 1 regulatory inhibitor subunit 14D)
- RCBTB2 (RCC1 and BTB domain containing protein 2)
- KRT32 (keratin 32)
- PPAN (peter pan homolog)
- ADAM23 (ADAM metallopeptidase domain 23)
- ZNF280B (zinc finger protein 280B)
- UTP20 (UTP20 small subunit processome component)
- RNF126P1 (ring finger protein 126 pseudogene 1)
- KIAA0513 (KIAA0513)
- NXT1 (nuclear transport factor 2 like export factor 1)
- MTA2 (metastasis associated 1 family member 2)
- TCEAL2 (transcription elongation factor A like 2)
- CEP295 (centrosomal protein 295)
- H1-4 (H1.4 linker histone, cluster member)
- CYB5R2 (cytochrome b5 reductase 2)
- OSMR (oncostatin M receptor)
- URB2 (URB2 ribosome biogenesis homolog)
- RRS1 (regulator of ribosome synthesis 1)
- DDIT4 (DNA damage inducible transcript 4)
- RAB3IL1 (RAB3A interacting protein like 1)
- KIT (KIT proto-oncogene, receptor tyrosine kinase)
- GABRB2 (gamma-aminobutyric acid type A receptor subunit beta2)
- CAMKMT (calmodulin-lysine N-methyltransferase)
- ZNF276 (zinc finger protein 276)
- PUM3 (pumilio RNA binding family member 3)
